# BRD-K48407262

Organism: Homo sapiens
Source: Harmonizome dataset LINCS L1000 CMAP Chemical Perturbation Consensus Signatures
Set type: small molecule perturbation
Association: gene-small molecule associations by differential expression of gene following small molecule perturbation
Measurement: gene expression by L1000 assay

Increased expression (231):
PDS5B, RO60, SREK1, LAG3, DLGAP5, S100A7, PRR16, AKR1C4, ROCK2, IGFBP4, SLC25A15, CAAP1, DSG2, PTPN12, NCOA2, ZNF280D, CACNA2D1, ALG8, NREP, HES1, RFX7, SRBD1, PTPRJ, SENP6, PIAS2,
RAP1GDS1, MTPAP, RNF138, NUDT15, WSB2, CASD1, MAK16, CNTNAP2, POLI, THAP12, TNNI3K, LINC00939, WSCD2, TTPA, ABCB11, BIN2, SMYD3, BANF1, LY6G5C, MTMR2, RABIF, TRDMT1, SMYD2, AKAP6, MAPK6,
GNAT2, RNASEH2B, PIBF1, MINDY3, LINC01963, TMCO6, KCNJ12, GABRG2, SUPT3H, CFHR4, SMAD4, SS18, TCP10L3, CUL4A, KRT35, NUBP1, MRPS14, ICE2, IFT88, SH2D4A, TRPM2, SERBP1, PTPN9, ZMYND11, PHACTR2,
SLC22A3, PDE5A, PFN2, DDX47, RIPPLY3, ENTR1, SACS, MTMR6, PLEKHA2, IPO5, FZD7, MUC7, LPAL2, BMPR1B, CYP4F11, APIP, TMEM209, MMACHC, LINC01278, PTEN, PIGR, RBFOX2, FUBP3, MRPL9, MLLT11,
CORO2B, RASA1, CCDC68, TP53, PTH2R, UBIAD1, CDK2AP1, ATP8A2, TBR1, BCCIP, MDM4, DCAF17, ABCE1, SOCS5, KCNC4, RPH3A, MAGEC3, PYCARD, LGI1, SUPT20H, RIC3, HOXA2, MBL2, ACADL, TNPO1,
HTR7P1, RUNX2, THUMPD2, FGF12, ZNF532, BAAT, RBM15B, HECW1, LILRP2, ANAPC13, SLC20A2, PAK2, RRAGB, RAD50, SIM2, SLCO1B3, GRM8, NOL10, RYK, NEUROD4, F9, B4GALT6, MRPS27, NEDD4, NECTIN3,
SV2B, C2CD3, AIMP1, WNT16, CNPY3, TBL1XR1, PRDM9, DENND4A, CYP2R1, P2RX7, C5, AFF3, LATS1, PLA2G3, GIP, ESRRG, AZGP1P1, NEU3, AKT3, SMR3B, CHRM3, JRKL, DRC8, FGF5, CACNA1A,
ZEB1, MTREX, LRRC37A4P, CYP3A43, MGAM, TRPM1, MUSK, ZNF750, MSH3, STK10, MAN1A2, ELK4, GSAP, CCDC90B, DCAF16, ORC2, RBM8A, MYRIP, METTL3, MTMR7, EMILIN2, EXOSC8, MELK, ZFP2, EXOSC2,
CCDC82, QTGAL, ZNF804A, STAG1, SDAD1, ALDH1A1, CHRNB3, CNNM1, PTPRZ1, ZMYM4, APOF, TLR5, HPR, COL4A1, ZNF692, TRPC3, KCNB2, CFAP74, POU4F3, JPH3, CDADC1, SLC29A1, FPR2, C9, CDH18,
SH3TC2, SLC22A4, MRGBP, CA5A, MRPL48, CXXC4

Decreased expression (169):
CARMIL1 TSEN34 RAMP1 URGCP ALOX12 DHCR24 KDM5A PLLP BAMBI ZNF419 ICAM5 SVEP1 ADCK2 SSR4 RAP1GAP ZDHHC14 ACAA1 TPST1 PI4K2A IP6K2 STK17A ST14 PGR PMM1 AIFM1
WIF1 VKORC1 ERG28 ZNF304 CHIA ST7 NDUFA3 TST SOD1 ENPP2 ASAH1 PCSK5 CPT2 FAXDC2 U2AF1 ALDOC AMFR BCL10 TRIM38 FUCA1 GPX4 TMBIM1 SEC24C EIF4A1 COQ8A
HLA-G NOSIP ACSF2 CNNM4 LRRC42 WNK1 MYD88 PIP4K2C PALM PTH1R MBOAT7 CCNP BRAF GRAMD1C CDKN1C THOC2 WIPI2 KATNA1 FBLN2 CHRDL1 AKIRIN1 TECR NENF ATOX1 ZNF839
RRAGC WIPI1 ABHD5 KIAA0753 RAD9A SERF2 GARS1 MAST3 P4HA2 ZNF451 ZSWIM8 HLA-E CDC45 ZNF264 TBX19 TAX1BP1 THAP9-AS1 LMAN2 SLC1A4 KCNE4 ASF1B TNXB DRD2 OR2S2 CTSA
ZNF768 TRAFD1 GCC2 SLC26A6 PINK1 RPS6KA2 RETSAT IL6R STX3 IL17RB SLC24A3 TMBIM6 CUL4B THEMIS2 PUS3 RETREG3 FGD6 TFG DPT MOSPD3 DYNLRB1 PRSS22 GORASP2 TSG101 LCMT1
MARCHF2 RIPK2 SCAND2P LMBR1L RASAL2 CLBA1 ZNHIT1 GALNT11 LRRFIP2 ULBP2 TPPP DDIT4 RASL11B BACH2 RNF34 GDAP1L1 DHRS11 ADGRG2 MED8 ECHS1 STIP1 NUDCD3 CX3CL1 TIAM1 ATG9A
NEU1 HADHA PRDX6 MFSD12 EIF1B ARHGEF3 HSD17B7 ANXA11 SLC25A38 MYL3 AGPAT4 PHKG2 HSD17B12 FOXO1 PLCG2 AQP1 TMEM39A KATNB1 PCDHGA9
